PSIP1
Homo sapiens, Harmonizome dataset CM4AI KOLF21J CRISPRi Gene Perturbation Atlas

PC4 and SFRS1 interacting protein 1.  (NCBI Entrez Gene Database, 11168)

Set type: gene perturbation
Association: gene-gene perturbation associations by differential expression of gene A following perturbation of gene B
Measurement: gene expression by RNA-seq

Increased expression (266):
MYBPHL, CLEC19A, OR10A2, PDZD9, TCL1B, OLFM4, GABRA1, MYCT1, TAL2, TCAF2, SLC9C2, GFI1, THRSP, SIRPB2, TOMM20L, ALK, COLEC10, GPR55, DUXB, MADD, ENTHD1, CYP2E1, TEX13B, PCDHB9, TNNI2,
DGAT2L6, GLYAT, CA3, GNAT3, OVCH2, REM1, HMX2, HMX1, SPACA5, ABCA6, TDO2, SPAG6, SLC10A4, WAS, BTBD16, SPDEF, OR4D9, MYO1H, LCN15, SMIM9, CRIP1, GMNC, C1GALT1C1L, LRRC63, NAA11,
BHMT2, ATOH8, PTGS1, PTGS2, LGALS4, HOXB3, SOX1, LY6S, IRAG2, MT3, PTH1R, LINGO3, YPEL4, GPR35, ZG16, IGSF22, WNT16, GPR37L1, UGT2B4, UGT2B7, GGTA1, MYOCOS, FAM240C, LY6S-AS1, RPS21-DT,
DUSP13B, FAM246C, SMIM45, C20orf204, CENPVL1, TENT5D, KASH5, GPRASP3, NSG2, ZNF705D, LTF, VIT, CFAP99, PCDHB13, RHOXF2, PRB2, PCDHA3, SPMIP1, PRKAG3, HBA2, SLC22A10, KLHL32, UPK3B, MAGEB2, IRF8,
ZAR1L, OPN5, PGLYRP3, THG1L, CDKN2A, GJD2, PIWIL4, RASAL3, IAPP, HCN2, CD48, ISOC2, COL20A1, DSPP, CTAGE9, RRH, BARHL2, FCN3, ZNF471, ONECUT2, OR56A3, NGFR, BCO1, TEKT2, COL17A1,
EPHA10, KLK7, KMO, ACSM1, P2RX1, SLC22A24, TSPAN32, PCDH12, PCDHGA4, CGB2, C11orf16, ERICH6B, PTPRCAP, KCNA6, EBLN1, CXCR5, CYP2A6, SPATA31E1, SLC47A2, AKNAD1, KCTD21, CCL25, COX6A2, GABRR2, SHOX2,
C16orf78, CNTF, ERICH4, OCM, HIGD1B, GOLGA8M, TMEM88, GALNT5, NLRP7, ASCL3, MEIS1, PPIP5K1, LMX1B, CXorf58, IRX4, IRX1, DCST2, ANKRD30B, PITX2, UPK1A, CHTF8, TRHR, SPNS3, FRMPD2, TMPRSS15,
SLC38A8, IDI2, DAW1, RNF224, TMEM31, AP4E1, OTOP2, SIGLEC15, GDPD3, PSG9, CDH22, PTPN7, MYLK4, MST1, PIK3R6, CD86, TRPM8, FAM162B, TCP11L1, THRAP3, ULBP3, H2BC13, ZNF816, RNASE4, HINT1,
FITM2, VWC2, SAMHD1, TTC23L, CTIF, MMACHC, MMAA, PRPF4, MESP2, SP140, TMEM102, NUTM2G, CLPB, LRCH3, FAM204A, ZNF703, CHRNB3, SREBF2, NVL, LOXL1, GPATCH11, KCNC3, ENOSF1, CTSZ, ADAMTS16,
HLA-DOA, DONSON, IPO7, ZNF544, EPB41, LARGE1, ESYT1, STARD9, APPL2, NOS1, CTNNAL1, FBXO27, SP8, ALKBH5, STT3A, TARS2, TRIM45, BICRA, FN3K, ZNF230, MBD5, SEH1L, CEMIP2, ZCCHC8, MBP,
ACACA, GABARAPL2, CACNB4, ABCC2, ETV2, MIF4GD, DLEC1, TBC1D9, ILDR1, LRRC8E, FAM24B, KIAA2012, LDB2, SPATA17, ZNF672, NME7

Decreased expression (135):
- ALOX12B (arachidonate 12-lipoxygenase, 12R type)
- AURKC (aurora kinase C)
- ZNF507 (zinc finger protein 507)
- ANKRD26 (ankyrin repeat domain 26)
- MXD3 (MAX dimerization protein 3)
- GRID2 (glutamate ionotropic receptor delta type subunit 2)
- GPR176 (G protein-coupled receptor 176)
- PRSS53 (serine protease 53)
- WNT5B (Wnt family member 5B)
- NTM (neurotrimin)
- PSIP1 (PC4 and SRSF1 interacting protein 1)
- TTLL6 (tubulin tyrosine ligase like 6)
- SKIL (SKI like proto-oncogene)
- TNFRSF11A (TNF receptor superfamily member 11a)
- HDDC3 (HD domain containing 3)
- LAYN (layilin)
- TEF (TEF transcription factor, PAR bZIP family member)
- CDH2 (cadherin 2)
- ADAM9 (ADAM metallopeptidase domain 9)
- ACTR2 (actin related protein 2)
- TMEM106C (transmembrane protein 106C)
- DCXR (dicarbonyl and L-xylulose reductase)
- GPRIN1 (G protein regulated inducer of neurite outgrowth 1)
- PPP1R1B (protein phosphatase 1 regulatory inhibitor subunit 1B)
- AIFM2 (AIF family member 2, ferroptosis suppressor)
- SPIN3 (spindlin family member 3)
- FERMT2 (FERM domain containing kindlin 2)
- HEPHL1 (hephaestin like 1)
- MS4A12 (membrane spanning 4-domains A12)
- PAX5 (paired box 5)
- RIPK4 (receptor interacting serine/threonine kinase 4)
- RHCE (Rh blood group CcEe antigens)
- MAP6 (microtubule associated protein 6)
- ZFP92 (ZFP92 zinc finger protein)
- RNF128 (ring finger protein 128)
- SCARF1 (scavenger receptor class F member 1)
- CD36 (CD36 molecule (CD36 blood group))
- ASMT (acetylserotonin O-methyltransferase)
- FAM216B (family with sequence similarity 216 member B)
- JHY (junctional cadherin complex regulator)
- RAPGEF3 (Rap guanine nucleotide exchange factor 3)
- ITGB1BP2 (integrin subunit beta 1 binding protein 2)
- HCST (hematopoietic cell signal transducer)
- CLN6 (CLN6 transmembrane ER protein)
- ABCC3 (ATP binding cassette subfamily C member 3)
- CNTN2 (contactin 2)
- ANO3 (anoctamin 3)
- PDCL2 (phosducin like 2)
- OAS3 (2'-5'-oligoadenylate synthetase 3)
- TBX22 (T-box transcription factor 22)
- MAP6D1 (MAP6 domain containing 1)
- SERINC4 (serine incorporator 4)
- MYH15 (myosin heavy chain 15)
- CRTAC1 (cartilage acidic protein 1)
- CBX5 (chromobox 5)
- PDE6A (phosphodiesterase 6A)
- MRAP (melanocortin 2 receptor accessory protein)
- CSPG4 (chondroitin sulfate proteoglycan 4)
- ARHGAP15 (Rho GTPase activating protein 15)
- GCOM1 (GCOM1, MYZAP-POLR2M combined locus)
- EGFL6 (EGF like domain multiple 6)
- LYL1 (LYL1 basic helix-loop-helix family member)
- C1orf116 (chromosome 1 open reading frame 116)
- CYP4Z1 (cytochrome P450 family 4 subfamily Z member 1)
- C10orf67 (chromosome 10 open reading frame 67)
- NRDC (nardilysin convertase)
- ERAL1 (Era like 12S mitochondrial rRNA chaperone 1)
- MEX3C (mex-3 RNA binding family member C)
- ZNF10 (zinc finger protein 10)
- CRYZ (crystallin zeta)
- ETS1 (ETS proto-oncogene 1, transcription factor)
- VWA2 (von Willebrand factor A domain containing 2)
- TMEM18 (transmembrane protein 18)
- ZKSCAN4 (zinc finger with KRAB and SCAN domains 4)
- SCN2A (sodium voltage-gated channel alpha subunit 2)
- PGAP1 (post-GPI attachment to proteins inositol deacylase 1)
- MITF (melanocyte inducing transcription factor)
- TBX6 (T-box transcription factor 6)
- DDIT4L (DNA damage inducible transcript 4 like)
- AP2B1 (adaptor related protein complex 2 subunit beta 1)
- CD58 (CD58 molecule)
- ARMC5 (armadillo repeat containing 5)
- NASP (nuclear autoantigenic sperm protein)
- SLC37A1 (solute carrier family 37 member 1)
- MTG1 (mitochondrial ribosome associated GTPase 1)
- CHST11 (carbohydrate sulfotransferase 11)
- STXBP6 (syntaxin binding protein 6)
- LRRC58 (leucine rich repeat containing 58)
- MCM6 (minichromosome maintenance complex component 6)
- OSBPL7 (oxysterol binding protein like 7)
- CNR1 (cannabinoid receptor 1)
- H2AC4 (H2A clustered histone 4)
- CPT1B (carnitine palmitoyltransferase 1B)
- EFEMP2 (EGF-like fibulin extracellular matrix protein 2)
- RRP7A (ribosomal RNA processing 7 homolog A)
- NRG3 (neuregulin 3)
- WASHC5 (WASH complex subunit 5)
- PGPEP1 (pyroglutamyl-peptidase I)
- NAA20 (N-alpha-acetyltransferase 20, NatB catalytic subunit)
- NBPF1 (NBPF member 1)
- LRIG1 (leucine rich repeats and immunoglobulin like domains 1)
- ARPIN (actin related protein 2/3 complex inhibitor)
- SP4 (Sp4 transcription factor)
- FOXM1 (forkhead box M1)
- SNX9 (sorting nexin 9)
- RUNDC3B (RUN domain containing 3B)
- GNAZ (G protein subunit alpha z)
- PSD (pleckstrin and Sec7 domain containing)
- RASSF7 (Ras association domain family member 7)
- HPSE (heparanase)
- SMIM29 (small integral membrane protein 29)
- ALOX12 (arachidonate 12-lipoxygenase, 12S type)
- RNASEK (ribonuclease K)
- TRAPPC12 (trafficking protein particle complex subunit 12)
- RAVER1 (ribonucleoprotein, PTB binding 1)
- NCDN (neurochondrin)
- EIF2A (eukaryotic translation initiation factor 2A)
- GINS4 (GINS complex subunit 4)
- SMIM10L1 (small integral membrane protein 10 like 1)
- TCEANC (transcription elongation factor A N-terminal and central domain containing)
- CYP46A1 (cytochrome P450 family 46 subfamily A member 1)
- TUBA8 (tubulin alpha 8)
- KDM4A (lysine demethylase 4A)
- DENND5B (DENN domain containing 5B)
- ALDH3A2 (aldehyde dehydrogenase 3 family member A2)
- DPP10 (dipeptidyl peptidase like 10)
- CGNL1 (cingulin like 1)
- ZNF3 (zinc finger protein 3)
- DCLK1 (doublecortin like kinase 1)
- PPP1R8 (protein phosphatase 1 regulatory subunit 8)
- TUBGCP5 (tubulin gamma complex component 5)
- CLCN4 (Cl-/H+ antiporter 4)
- FIP1L1 (factor interacting with PAPOLA and CPSF1)
- AACS (acetoacetyl-CoA synthetase)
- CTNNBL1 (catenin beta like 1)
